# YY1 KD MOUSE GSE31784 CREEDSID GENE 1333

Organism: Mus musculus
Source: Enrichr library TF Perturbations Followed by Expression
Set type: genes differentially expressed after knockdown, knockout, mutation or overexpression of the named gene
Resource: http://www.ncbi.nlm.nih.gov/geo/

Up-regulated or higher (229):
Adgrg1, Aldh3b2, Ano9, Ap1m2, Arhgef15, Arhgef16, Arhgef5, Atg14, Atp11a, Atp5mg, Atxn7l2, Bcl6b, C1ql1, Camkv, Cbr3, Ccn1, Cd109, Cd24a, Cdcp1, Cep43, Cetn3, Chchd4, Cldn7, Clic1, Clip3,
Clk3, Clk4, Cmtr2, Cpsf2, Crabp1, Crabp2, Ctxn1, Cyb5d2, Ddx19b, Ddx47, Derl3, Dgat2, Dis3l, Dlg4, Dmac2, Dnaaf3, Dnajc8, Dohh, Dppa3, Dpysl5, Dyrk1b, Efna5, Elavl3, Elf3, Esrp1,
Evc, Fam185a, Fat2, Fbxo36, Fbxo38, Fos, Fsd1, Gabrp, Gadd45g, Galnt3, Gatm, Get3, Gngt2, Gpat2, Gpha2, Gpn1, Gpx2, Gramd1a, Gstm3, Gsto1, H19, H1f2, H2ac6, Ica1, Idh1,
Isca2, Jmjd6, Jun, Kcnk6, Krt18, Krtap1-5, Lad1, Lratd2, Lrit2, Lrrc41, Lsm3, Luc7l3, Lxn, Ly6g6c, Lypd6, Lyset, Map6, Mapk13, Mboat1, Mcoln3, Mef2d, Mex3b, Mir340, Mir675, Mirlet7d,
Morf4l2, Mospd3, Mrps18a, Mrps27, Mtx1, Muc1, Muc3a, Mycl, Naa20, Nes, Nnat, Nr4a1, Nt5c1a, Patj, Pcolce, Pfdn1, Pkp2, Pla2g4a, Plac8, Plk5, Pou2f3, Ppp2r2c, Prkra, Prr19, Prss8,
Psors1c2, Pus7l, Qrsl1, Rab34, Rap2c, Rasgrp1, Rcc1l, Rhd, Rmrp, Rnu12, Rny1, Rny3, Rpl13a, Rundc3a, Rusc1, S100a6, Scarna17, Sdf4, Sec14l4, Serpine1, Sfn, Sh3rf2, Slc16a13, Slc50a1, Smad3,
Smpdl3b, Smyd5, Snora16a, Snora24, Snora2b, SNORA2C, Snora31, Snora33, SNORA3A, Snora41, Snora44, Snora61, Snora62, Snora73a, Snora73b, Snora74a, Snora7a, Snord104, Snord118, Snord15a, Snord15b, Snord32a, Snord33, Snord35a, Snord35b,
Snord38a, Snord47, Snord49b, Snord52, Snord53, Snord68, Snord73b, Snord87, Snx13, Spns1, St14, Stx3, Sumf1, Suv39h1, Sv2c, Syde2, Syt11, Taf1a, Tasor2, Tc2n, Tes, Tex11, Tgm1, Thap1, Thbs3,
Tle6, Tmc8, Tmem101, Tmem109, Tmem38b, Tmem54, Tmprss13, Tnfsf9, Tns4, Tomm40l, Trim44, Trit1, Trmt1, Tsc1, Ttll6, Tubb3, Unc119b, Urm1, Utp20, Vamp8, Vps11, Vps50, Wdr18, Wnt7b, Zbtb8os,
Zdhhc23, Zdhhc8, Zranb2, Zswim8

Down-regulated or lower (258):
Abcc2 Acot2 Acot6 Acss1 Acss2 Actr3b Actr5 Adat2 Adgrd1 Adhfe1 Ahsg Ak8 Akap9 Aoah Apip Apod App Aqp11 Arnt2 Atf5 Atraid Atxn7l1 Bicd1 Bloc1s2 Bmi1
Bmp4 Bphl Btbd1 Calhm5 Calml4 Caps2 Cc2d2a Cdh9 Celsr1 Cep350 Chga Chn1 Chrna5 Cirbp CLCA4 Clcn5 Cldn17 Clk1 Clybl Cmbl Coa8 Commd10 Coq4 Cox20 Cradd
Creg1 Crisp1 Cryl1 Crym Cybb Dcstamp Ddah1 Ddr2 Decr1 Dera Dhdh Dmrta1 Dnajb13 Dnajc15 Dnajc22 Dnajc5g Dtd2 Ebf1 Echs1 Ehd3 Eif4g3 Epas1 Etv1 F8 Fbxo47
Fign Fkrp Fyco1 Gab3 Gadd45a Galc Gdap1l1 Gde1 Ginm1 Gpatch1 Gphn Gpr155 Gpx8 Grik4 Grk3 Gtsf1 Gucy1a2 Gusb GVINP1 Hebp1 Ifngr2 Il17b Ina Isoc1 Itga1
Jam3 Kcnma1 Kctd1 Kdelr3 Kidins220 Knstrn Krtap24-1 Krtcap2 Lce3b Lck Lgals3 Lmf1 Lyplal1 Macroh2a2 Med16 Mettl3 Miga1 Mindy2 MIR323A Mir370 Mir377 Mir380 Mir485 Morc4 Morn4
Mrpl23 Mrps28 Mtmr1 Mtmr10 Mypn Naaladl2 Nalf2 Nap1l2 Nbea Ncam1 Nckap1l Ncoa1 Ndufaf3 Ndufb11 Ndufb9 Ndufc1 Nme3 Nova1 Nr0b1 Nt5dc1 Nudt17 Onecut2 Ooep Optn Otx2
Pabpn1l Pccb Pcif1 Pclo Pcsk1 Phf19 Phkb Phyh Phykpl Pi4ka Pigu Pla1a Pla2g1b Pla2g2e Plaat3 Plcb4 Plce1 Plet1 Polb Pole2 Polr1h Porcn Ppt1 Prex2 Prkaa1
Prkca Prkcb Pkd2 Prmt8 Prss41 Prss50 Ptbp2 Qtrt1 Rars2 Rbks Reck Rims2 Ripply1 Rln3 Rmnd5b Rpp21 Rpp38 Sar1b Sbf2 Sec24d Septin1 Setbp1 Aig1 Sfmbt2 Sgcb
Sgsm2 Slc18a1 Slc27a2 Slc28a1 Smdt1 Smim8 Snrpn Sntb1 Sobp Sohlh2 Sorcs2 Spa17 Spata24 Spin4 Spock2 Spryd4 Sqstm1 Srgn Sri St6galnac3 Steap1 Strip1 Syndig1 Tarm1 Tbc1d19
Tcf7l2 Tcp11l1 Ten1 Tex26 Thap2 Tmem128 Tmem220 Tpk1 Tspan6 Ube2ql1 Unc13b Usp11 Usp25 Usp31 Vim Vps41 Vsig2 Wdr64 Wls Xpa Yy1 Zc3h6 Zcchc3 Zdhhc2 Zdhhc4
Zeb1 Zfp36l1 Zfp37 Zhx1 Zic2 Zic3 ZNRD1ASP Zswim5

Study: GSE31784
